CPC006 RKO 6H-l-690,330-10.0
Homo sapiens, Enrichr library LINCS L1000 Chem Pert

Set type: genes differentially expressed after treatment with a drug or compound
Resource: https://clue.io/

Up-regulated or higher (64):
GPAA1, ADCK2, ITM2B, GOLPH3, GNAT1, NPR2, CDK10, CD40, AP1M2, GOLGB1, AZU1, B4GALT7, CCDC25, LAMC3, AURKA, CASP1, GNAI2, TNFRSF25, ECEL1, ANO1, CLDN7, AKAP13, DR1, GJB3, DHRS12,
ERAP1, NTRK2, ZNF132, NCOA3, ATP11B, NUCB2, ATF7IP, NBR1, ARHGEF16, DLEC1, BID, B4GALT1, ANO2, RPA3, CLEC16A, HADH, CMAS, XPNPEP2, CEP135, PTPRJ, EDNRB, HDC, ARHGAP4, DOCK6, MBNL1,
GRWD1, BIN3, ANKRD26, CAPN10, CGGBP1, NOX4, ARFRP1, IL15, EP300, CASKIN2, CREBBP, CLN3, TNFRSF4, ARHGAP15

Down-regulated or lower (78):
ABCA5, ABCA6, ABCB6, ABHD17A, ABHD6, AKAP9, ANK1, ANKRA2, AP1S1, ARHGEF10, ART3, ASAP3, ATXN2L, C2, C2CD2, C3orf18, CA4, CCND2, CEP68, CLU, CTSB, CYLD, CYP1A1, DDR1, DENR,
DPF2, DUSP26, DYRK4, ENSA, ETS1, EXOSC4, FAM13B, FBN1, FKRP, FYN, GABBR1, GATA2, GATA3, GINS3, GJB4, GNL3L, GYS1, HNRNPL, HOXD11, IDS, IFT122, JADE2, LAMP5, LRP10, MIA2,
NOP14-AS1, NPHP4, PDGFRA, PLA2G4A, PSG3, PTN, PTPN6, PYGL, RBKS, RECK, RFX5, RPL37, STMN1, TNFRSF21, TSPAN4, TXNRD1, USP22, WASHC4, ZNF768, ZNF783, ZNF787, ZNF79, ZNHIT2, ZNHIT3, ZNHIT6,
ZSCAN12, ZWINT, ZXDB
